Organism: Homo sapiens
Source: Harmonizome dataset Tahoe Therapeutics Tahoe 100M Perturbation Atlas
Set type: drug perturbation
Association: gene-drug perturbation associations by differential expression of gene following drug perturbation
Measurement: gene expression by RNA-seq

Increased expression (100):
MT2A GRAMD1B TOP2A TM4SF1 TXNRD1 PHLDA1 EDIL3 WWOX NUP58 RPS12 ERRFI1 NCEH1 PM20D1 VMP1 RTN4 MKI67 RFWD3 SEMA3C MIS18BP1 HMGA1 ITGB1 CENPF ANXA5 TPM3 ITGA2
IGF2 MBNL1 BIRC3 WDR43 TFPI SP3 RPL5 LANCL1 EIF3H KIF23 EIF5B HDGF PPP3CA PABPN1 DLGAP5 NR4A2 XPO1 PNISR ANKRD28 BMP6 PFN1 NCKAP1 BCLAF1 RNF145 RAB6A
CCNL1 MSN ADAM17 PDLIM5 RPL13A TBK1 DGKD TPX2 ACTR2 AREG HIF1A PHIP GOLPH3 CHN1 PCBP2 STAM AGFG1 DDAH1 ZNF277 TNPO3 PRPF8 KCMF1 SPTBN1 CNOT6L NPC1
CITED2 FAM168B PTCD3 IBTK ADAM9 SHC1 KIF18B OSMR CDC42SE2 SNX9 CAPZA1 RNASEH2A PDE4D TGFB2 ATXN3 AURKA IMMT ANLN CEP95 ATAD2 KLF6 UACA CTTNBP2NL NAMPT ETS1

Decreased expression (100):
- HSPA5 (heat shock protein family A (Hsp70) member 5)
- GAPDH (glyceraldehyde-3-phosphate dehydrogenase)
- FTL (ferritin light chain)
- TMSB10 (thymosin beta 10)
- ACTG1 (actin gamma 1)
- IER3 (immediate early response 3)
- EIF1 (eukaryotic translation initiation factor 1)
- HSP90B1 (heat shock protein 90 beta family member 1)
- TFPI2 (tissue factor pathway inhibitor 2)
- THSD4 (thrombospondin type 1 domain containing 4)
- FTH1 (ferritin heavy chain 1)
- RPL19 (ribosomal protein L19)
- ERO1A (endoplasmic reticulum oxidoreductase 1 alpha)
- S100A6 (S100 calcium binding protein A6)
- RPS4Y1 (ribosomal protein S4 Y-linked 1)
- VIM (vimentin)
- ASPH (aspartate beta-hydroxylase)
- CAVIN1 (caveolae associated protein 1)
- HNRNPC (heterogeneous nuclear ribonucleoprotein C)
- ARIH1 (ariadne RBR E3 ubiquitin protein ligase 1)
- RPL23 (ribosomal protein L23)
- TPT1 (tumor protein, translationally-controlled 1)
- AHNAK (AHNAK nucleoprotein)
- DOCK4 (dedicator of cytokinesis 4)
- RPLP1 (ribosomal protein lateral stalk subunit P1)
- ROBO2 (roundabout guidance receptor 2)
- PTMA (prothymosin alpha)
- HNRNPU (heterogeneous nuclear ribonucleoprotein U)
- GNAS (GNAS complex locus)
- DENND4A (DENN domain containing 4A)
- BASP1 (brain abundant membrane attached signal protein 1)
- CANX (calnexin)
- UTRN (utrophin)
- LOC112694756 (uncharaterized LOC112694756)
- NPM1 (nucleophosmin 1)
- PTK2 (protein tyrosine kinase 2)
- TRA2A (transformer 2 alpha homolog)
- LDHA (lactate dehydrogenase A)
- RPL35A (ribosomal protein L35a)
- KYNU (kynureninase)
- S100A10 (S100 calcium binding protein A10)
- PITPNC1 (phosphatidylinositol transfer protein cytoplasmic 1)
- YBX1 (Y-box binding protein 1)
- RAB1A (RAB1A, member RAS oncogene family)
- APP (amyloid beta precursor protein)
- KDM3A (lysine demethylase 3A)
- NQO1 (NAD(P)H quinone dehydrogenase 1)
- RPL8 (ribosomal protein L8)
- FOSB (FosB proto-oncogene, AP-1 transcription factor subunit)
- IFRD1 (interferon related developmental regulator 1)
- MYL12B (myosin light chain 12B)
- SF3B2 (splicing factor 3b subunit 2)
- SVIL (supervillin)
- COXFA4L3 (cytochrome c oxidase associated subunit FA4L3)
- MKLN1 (muskelin 1)
- GNB1 (G protein subunit beta 1)
- DSCAM (DS cell adhesion molecule)
- RPL4 (ribosomal protein L4)
- DST (dystonin)
- RPLP0 (ribosomal protein lateral stalk subunit P0)
- LOC102724023 (glutamine amidotransferase class 1 domain containing 3B)
- ARHGEF28 (Rho guanine nucleotide exchange factor 28)
- IGFBP3 (insulin like growth factor binding protein 3)
- ASAP1 (ArfGAP with SH3 domain, ankyrin repeat and PH domain 1)
- CUX1 (cut like homeobox 1)
- UBC (ubiquitin C)
- PARD3 (par-3 family cell polarity regulator)
- NEDD4L (NEDD4 like E3 ubiquitin protein ligase)
- CSGALNACT1 (chondroitin sulfate N-acetylgalactosaminyltransferase 1)
- RPL11 (ribosomal protein L11)
- SHANK2 (SH3 and multiple ankyrin repeat domains 2)
- MORF4L2 (mortality factor 4 like 2)
- RAD21 (RAD21 cohesin complex component)
- ANXA2 (annexin A2)
- YWHAE (tyrosine 3-monooxygenase/tryptophan 5-monooxygenase activation protein epsilon)
- ZSWIM6 (zinc finger SWIM-type containing 6)
- SMOC1 (SPARC related modular calcium binding 1)
- ARF1 (ARF GTPase 1)
- ANKRD11 (ankyrin repeat domain 11)
- JUN (Jun proto-oncogene, AP-1 transcription factor subunit)
- RBM39 (RNA binding motif protein 39)
- RHOA (ras homolog family member A)
- PPP1R15A (protein phosphatase 1 regulatory subunit 15A)
- BTBD7 (BTB domain containing 7)
- TRIO (trio Rho guanine nucleotide exchange factor)
- HNRNPA2B1 (heterogeneous nuclear ribonucleoprotein A2/B1)
- LMNA (lamin A/C)
- SAMD4A (sterile alpha motif domain containing 4A)
- RPL34 (ribosomal protein L34)
- HDAC9 (histone deacetylase 9)
- DOCK5 (dedicator of cytokinesis 5)
- UBB (ubiquitin B)
- RAB7A (RAB7A, member RAS oncogene family)
- CYP1B1 (cytochrome P450 family 1 subfamily B member 1)
- EEF2 (eukaryotic translation elongation factor 2)
- COTL1 (coactosin like F-actin binding protein 1)
- CALR (calreticulin)
- CXCL8 (C-X-C motif chemokine ligand 8)
- PKM (pyruvate kinase M1/2)
- AGAP1 (ArfGAP with GTPase domain, ankyrin repeat and PH domain 1)

Gene list: Hydroxyurea_NCI-H2030
Hydroxyurea perturbation in NCI-H2030 cell line (Tahoe Therapeutics)
